DMRTB1
Homo sapiens, CM4AI KOLF21J CRISPRi Gene Perturbation Atlas, Harmonizome

Up-regulated genes (210):
ACOT11, ACP4, ACRBP, ADAM18, ADAMTS18, ADCY4, ADGRL3, AK9, AKNAD1, AMER2, AMIGO1, ANKRD63, APOC2, AQP7, ASIC3, ATG10, BARX2, BCL9L, BHLHA9, BNIPL, BRF1, BTNL3, C1orf87, C1QL1, C2orf92,
CAMK2N2, CASP4, CATSPER3, CBX8, CCDC187, CCR8, CCZ1B, CD19, CD80, CD8B, CFAP61, CHAD, CHI3L2, CHRDL2, CLEC9A, COL9A2, CRACDL, CRH, CRHR1, CRYAA, CRYBB3, CSAG2, CST1, CTAG2, CYS1,
DDX4, DLX1, DNAI2, DNAJB12, DNAJC8, DOK2, DOK7, DRAM1, DRD1, DRD2, ELAVL4, EMILIN3, EMP1, ENTPD8, EQTN, EVPLL, FADS6, FAM107A, FAM161B, FAM177B, FAM90A26, FAN1, FGF13, FRG2C, FYB2,
FZD6, GABRD, GAP43, GASK1B, GDF7, GDF9, GFAP, GFI1, GJA3, GLUD2, GPX5, GRAMD2A, GRIN2C, H2BW1, H3C3, HAO2, HAT1, HES3, HSH2D, IL16, IL31RA, IL36R, IL5, INTS14, ITGB3,
JAML, KCNA4, KCNAB1, KCNK7, KCNK9, KCNQ4, KLHL34, KLK6, KRABD5, LMO1, LOC124902694, LRRC37A2, LURAP1L, LVRN, LY6G6C, LY6G6D, LY6K, LY86, LYVE1, MADD, MAGIX, MB, MDFIC2, MED6, MKRN1,
MPDU1, MUCL3, NMUR2, NOD2, NPAS4, NSDHL, NT5C1B, OCM2, OCSTAMP, OR14A2, OR52H1, OR56A4, PARP11, PAX8, PBRM1, PCDHGA9, PCDHGB4, PDE4C, PDE7B, PEAK3, PGBD5, PHOSPHO1, PKD2L1, PLSCR2, POF1B,
POLR3F, PPID, PRH2, PRPH, PRSS33, PRSS51, PSCA, PSD4, QNG1, RBP3, RGS21, RMC1, RNF166, SAXO4, SCARA5, SCGB1A1, SKOR2, SLC1A4, SLC22A13, SLC22A6, SLC25A41, SLC52A1, SLC6A13, SLC6A17, SLC6A18,
SLC7A14, SLCO1C1, SMCO3, SMIM31, SMIM45, SOST, SPATA7, SPMAP2L, SPRED3, SRMS, STARD6, STK4, STRC, SULT1A4, SYCP1, TAPBPL, TAS2R19, TBX5, TCEA3, TMC1, TMEM204, TMIGD1, TMPRSS4, TRMT61B, TRPV3,
TTC22, TTC24, UMODL1, USP11, VNN1, VPREB3, VSTM2A, WHAMM, ZC3H11C, ZNF556
